Organism: Homo sapiens
Source: Enrichr library LINCS L1000 Chem Pert
Set type: genes differentially expressed after treatment with a drug or compound
Resource: https://clue.io/

Up-regulated or higher (16):
ADH5 ASRGL1 CASP8 CHST5 CNTN1 CRTAP ENSA GADD45A GID8 HSD17B11 POLD4 PPP2R5D RPA2 TLE6 TOR1AIP1 ZNF132

Gene set: CPC009 PC3 6H-mls-0435541.0001-10.0
